Organism: Homo sapiens
Source: Enrichr library Drug Perturbations from GEO
Set type: genes differentially expressed after treatment with a drug or compound
Resource: http://www.ncbi.nlm.nih.gov/geo/

Up-regulated or higher (252):
ABHD2 ADA ADD3 ADGRE3 ADGRG3 AGO1 ALAS1 ALOX5AP ANXA5 AOC1 APBB1IP APLP2 ARAP1 ARHGAP12 ARHGAP30 ARHGAP4 ARHGAP9 ASB2 ASPNAT ASRGL1 ATG16L2 B2M B4GALT1 BPI BRI3
BTN3A3 C1RL CAMKK1 CASP7 CCDC88B CCL2 CCL24 CCR1 CD101 CD300A CD300LB CD38 CD52 CDC42EP4 CDK5RAP3 CEBPB CEBPE CES1 CFP CLEC11A COTL1 CRISP3 CSF3R CSK CTSD
CTSS CTSZ CXCR2 CYBA CYBB CYP4F3 DAAM2 DAPK2 DAPP1 DDX60L DEFA3 DEFA4 DHRS3 DRAM1 DUSP6 ELF4 EPAS1 ERAP2 EWSR1 FAM20C FBP1 FERMT3 FFAR2 FGR FKBP2
FLOT1 G6PD GBP5 GCA GIPC1 GM2A GNG2 GPR160 GRK6 GRN GUSB HCLS1 HIC1 HK3 HLA-A HLA-B HLA-C HLA-E HLA-F HLA-G HLA-H HLA-J HPCAL1 ICAM1 ICAM3
ICAM4 IFI35 IFI6 IFIT5 IFITM10 IFNGR1 IRAG2 IRF1 ISY1 ITGA6 ITGAM ITGAX ITGB2 ITGB7 ITPR2 IVNS1ABP JAML KCNH4 LAMB3 LAPTM5 LFNG LGALS3BP LGALS9 LGALS9C LINC00917
LINC01001 LOC654342 LRG1 LRRC25 LRRK2 LSP1 LY6E MALAT1 MANBA MAPKAPK2 MCEMP1 MDK MERTK MGST2 MICOS10 MYO1F NAGA NCF1 NCF2 NCOA3 NDUFA13 NECTIN1 NINJ2 NLRC4 OAS1
OAS3 OGFR P2RY13 PADI2 PADI4 PAK1 PALLD PARP14 PARP9 PDCD4 PGA3 PIK3CG PKM PKN1 PLAAT4 PLCB2 PLD4 PLEK POR PPP1R9B PRAM1 PRDX5 PRKAR1A PSAP PSG8
PSMB10 PSMB8 PSMB9 PTGES PTGS1 PTK2B RARB RCSD1 RGS1 RHBDD2 RNA28S5 RNU5D-1 ROR2 RPPH1 RRBP1 S100A8 SELL SELP SEMA6B SEPT5-GP1BB SERPINB1 SIRPA SLA SLC2A5 SLC44A1
SLC8B1 SLFN5 SMOX SNORA21 SNORA73A SNORD115-1 SNORD115-16 SNORD115-17 SNORD115-20 SNORD115-22 SNORD115-24 SNORD115-25 SNORD115-26 SNORD115-29 SNORD115-35 SNORD115-36 SNORD115-41 SNORD115-42 SNORD115-43 SNORD115-44 SNORD115-5 SNORD115-6 SNORD115-9 SPP1 SREBF1
STAC3 STARD4 STING1 TAP1 TGM2 THEMIS2 TLDC2 TMC6 TMC8 TMEM156 TMEM87B TNFAIP2 TRIR TSPAN14 TYK2 UBA7 UBE2MP1 UCN UIMC1 USP17L2 USP17L20 USP17L6P VEGFB VSIR WSB2
ZNF385A ZNF595

Down-regulated or lower (348):
ABI2, ABITRAM, ADGRE2, ADI1, AFF2, AFG2A, AHNAK, ALCAM, ALMS1, ANAPC10, ANKRD12, ANXA1, ANXA8, ARSK, ASGR2, ASIC1, ASS1, ATMIN, ATP1B1, ATP5MC1, ATXN7L1, BCL11A, BCL2, BEND3, BRD10,
C11orf24, C12orf75, C15orf61, C18ORF21, CA2, CA8, CACNA2D1, CAPN2, CCDC112, CCDC26, CCDC34, CCDC66, CCNE2, CCNT1, CDC42EP3, CENPQ, CEP170P1, CEP83, CERS5, CHAC2, CHIC2, CHML, CHRNA5, CHST11, CLEC5A,
CLOCK, CMSS1, COX16, CRTC3, CSPP1, CST7, CTNNAL1, CTSG, CTSH, CTSW, CYP1B1, CYP2R1, CYTL1, DCAF17, DCP1A, DCUN1D4, DDHD1, DDIAS, DENND11, DGKE, DIAPH2, DMAC1, DNAAF2, DNMT3B, DOCK10,
DTD2, DTWD2, DUSP10, E2F5, EBAG9, EBF3, ELOVL3, EPX, ESCO2, FAIM, FAM106C, FAM117B, FAM216A, FAM43A, FASTKD3, FBN2, FBXO16, FCGR2A, FCHSD2, FDXACB1, FLJ36840, FNTB, FYN, GAS5, GEMIN5,
GINS2, GLMN, GNG4, GPAM, GPR85, GSAP, GTF2A2, GTF2H1, GTPBP10, H4C4, HACD2, HAUS1, HDC, HEBP1, HEXB, HIP1, HOMER1, HS6ST1, HVCN1, HYLS1, IFT57, IGF2BP3, IKZF5, IL17RA, ILF3-DT,
INPP5A, IQGAP2, JMY, JPX, KCNQ5, KIF15, KLRA1P, LGALS1, LHFPL6, LINC02870, LOC100134822, LOC613037, LRRC8B, LRRC8C, LSM5, LYZ, MACIR, MAP7D3, MCAM, MGST1, MGST3, MIMS1, MIR142, MIR155HG, MIR181B1,
MIR186, MIR646HG, MLH3, MMP2, MMP9, MNAT1, MND1, MOK, MORN2, MRC2, MRPL13, MRPL35, MRPL40, MRPL50, MRPS11, MS4A3, MT1F, MT2A, MTA3, MTARC1, MYO9A, NAF1, NARS2, NCALD, NCS1,
NLN, NOL7, NPIPB9, NPM3, NQO1, NT5DC2, NT5DC3, NUDT7, NUFIP1, OCR1, OSBPL11, OSGEPL1, OTUD6B, P2RY2, PACRGL, PARGP1, PCGF6, PDE3B, PDP2, PEA15, PHACTR4, PHLPP2, PIBF1, PIGX, PIK3C2A,
PINX1, PMS1, POLE2, POLR1B, POLR3G, POP4, POU2F1, PRG2, PRXL2C, PSD3, PTGER4, PTPRE, QSER1, RAB27B, RAB38, RAD54B, RALGAPA1, RASAL2, RBBP9, RBP4, RDH10, REEP5, RFLNB, RHEX, RNASE2CP,
RNF125, RNF130, RNU4ATAC, ROPN1L, RPAP2, RPGRIP1L, RPP21, RPP38, RPP40, RSU1, RTKN2, SACS, SASS6, SCARNA9L, SCRN3, SDC2, SERF1A, SERPINB8, SGO1, SGO2, SHLD2P1, SIRAL1, SLC10A5, SLC10A7, SLC1A4,
SLC20A1, SLC39A14, SLC7A11, SLC7A2, SND1-IT1, SNORA13, SNORA16A, SNORA23, SNORA24, SNORA38B, SNORA3A, SNORA50A, SNORA71D, SNORD13, SNORD13P3, SNORD14C, SNORD14E, SNORD15A, SNORD36A, SNORD36B, SNORD41, SNORD45A, SNORD4A, SNORD4B, SNORD5,
SNORD51, SNORD58A, SNORD77, SNORD80, SPARC, SPATA9, SPICE1, SPRY4, SRRD, SSBP2, ST3GAL6, STAB1, STAMBPL1, STK17B, STRADB, STS, SYT11, TAF2, TAF4B, TAF9B, TAS2R13, TAS2R14, TAS2R19, TAS2R31, TAS2R4,
TAS2R46, TAS2R50, TBC1D19, TBL1X, TENT4B, TENT5C, TMED10P1, TMEM254, TMTC2, TNF, TNFSF10, TNIK, TRAM2, TRIM13, TRMT61B, TSLIG1, TULP3, TULP4, TXNDC16, TXNL1, UBR3, UBXN8, UFSP2, USP13, UTP20,
VAV2, VIM, VTRNA1-1, VTRNA1-3, WASF1, WT1-AS, XYLT1, ZBTB11, ZCCHC2, ZEB2, ZNF138, ZNF146, ZNF271P, ZNF280C, ZNF429, ZNF43, ZNF480, ZNF566, ZNF567, ZNF675, ZNF706, ZNF826P, ZRANB3

Set: tretinoin DB00755 human GSE23702 sample 2828
Study: GSE23702
